Gene set: CPC013 HEPG2 6H-BRD-K05452595-10.0
Species: Homo sapiens
Database: Enrichr library LINCS L1000 Chem Pert
Set type: genes differentially expressed after treatment with a drug or compound
Resource: https://clue.io/

Up-regulated or higher (58):
- PKIG (cAMP-dependent protein kinase inhibitor gamma)
- ADCY2 (adenylate cyclase 2)
- C5 (complement C5)
- CD47 (CD47 molecule)
- BCL2 (BCL2 apoptosis regulator)
- RBM15B (RNA binding motif protein 15B)
- PTK2B (protein tyrosine kinase 2 beta)
- ERGIC3 (ERGIC and golgi 3)
- ARL4D (ARF like GTPase 4D)
- ZNF783 (zinc finger protein 783)
- ZZEF1 (zinc finger ZZ-type and EF-hand domain containing 1)
- ANKRD12 (ankyrin repeat domain 12)
- CDC42EP1 (CDC42 effector protein 1)
- NUP62 (nucleoporin 62)
- H3C11 (H3 clustered histone 11)
- CCR3 (C-C motif chemokine receptor 3)
- CD81 (CD81 molecule)
- MVB12B (multivesicular body subunit 12B)
- ZNHIT2 (zinc finger HIT-type containing 2)
- PHGDH (phosphoglycerate dehydrogenase)
- ADH5 (alcohol dehydrogenase 5 (class III), chi polypeptide)
- ABHD5 (abhydrolase domain containing 5, lysophosphatidic acid acyltransferase)
- IGHM (immunoglobulin heavy constant mu)
- ATP2C2 (ATPase secretory pathway Ca2+ transporting 2)
- CEP97 (centrosomal protein 97)
- ZSCAN16 (zinc finger and SCAN domain containing 16)
- CA14 (carbonic anhydrase 14)
- ZNF79 (zinc finger protein 79)
- EP300 (EP300 lysine acetyltransferase)
- CLN3 (CLN3 lysosomal/endosomal transmembrane protein, battenin)
- ABCA5 (ATP binding cassette subfamily A member 5)
- HSPH1 (heat shock protein family H (Hsp110) member 1)
- ADD3 (adducin 3)
- ZSCAN12 (zinc finger and SCAN domain containing 12)
- FAM13B (family with sequence similarity 13 member B)
- CRADD (CARD and death domain containing adaptor protein)
- ERAP1 (endoplasmic reticulum aminopeptidase 1)
- EPHA3 (EPH receptor A3)
- CROCC (ciliary rootlet coiled-coil, rootletin)
- CASKIN2 (CASK interacting protein 2)
- ZPBP (zona pellucida binding protein)
- SLC5A6 (solute carrier family 5 member 6)
- ATG12 (autophagy related 12)
- ZNHIT6 (zinc finger HIT-type containing 6)
- ZYX (zyxin)
- ALDH3A1 (aldehyde dehydrogenase 3 family member A1)
- GREM2 (gremlin 2, DAN family BMP antagonist)
- DDX19A (DEAD-box helicase 19A)
- CPNE6 (copine 6)
- CALCRL (calcitonin receptor like receptor)
- KIF20A (kinesin family member 20A)
- CDHR1 (cadherin related family member 1)
- DOCK9 (dedicator of cytokinesis 9)
- ALDOB (aldolase, fructose-bisphosphate B)
- ZRSR2 (zinc finger CCCH-type, RNA binding motif and serine/arginine rich 2)
- ATXN7L1 (ataxin 7 like 1)
- ERLIN1 (ER lipid raft associated 1)
- FSTL3 (follistatin like 3)

Down-regulated or lower (51):
NBR1 LCP2 CNOT3 SOX11 NOX1 IL22RA1 CHAC1 NCR3 NYX IL16 DNAH9 RPA1 KAZALD1 MTMR7 IL13RA1 CEND1 NTRK2 IL12A CNOT8 AHCYL2 CACNA1I SEC23A RREB1 PDK3 NPBWR2
ADCY1 BDH2 ADRA1A DHRS9 KRT6A ULK2 EHMT1 NALF2 ZSCAN32 ACAD8 EPS8 MEIS3P1 PLEKHH3 ADA HSPG2 CXCR4 KIRREL1 MAP2K2 CCL5 SLC3A2 REEP4 PPP1R14B NPEPL1 HTR5A SLCO5A1
PMP22
